# GSE120336 0 V 3 TAMOXIFEN MOUSE

Organism: Mus musculus
Source: Enrichr library RummaGEO DrugPerturbations 2025
Set type: genes differentially expressed after treatment with a drug or compound
Resource: https://rummageo.com/

Up-regulated or higher (866):
Ripor1, Erich1, Adgra1, Rbbp4, Gabarapl1, Tmem208, Cct8, Tmem151a, Hivep3, Phlda3, Emd, Plb1, Slc12a4, Rbp1, Lamtor3, Galnt7, Scn3a, Il22ra2, Tlr2, Lgmn, Spata24, Rab31, Emp1, Birc2, Wt1,
Itga5, Ppan, 6430548M08Rik, Numbl, Gdi2, Fgf7, Cfap36, Arl6ip5, Spink8, Tal2, Tmem158, Plxnb2, Mxra8, Pcsk5, Nek8, Tmed9, Xirp1, Tpcn2, Arf3, Ptgfrn, Mustn1, Prmt1, Psme3ip1, Rap2b, Slc18a1,
Wdr77, Wipi1, Mxra7, Irf5, Rnf26, Tpbg, Rab11fip5, Commd6, Abra, Cdc42se1, Elovl1, Nap1l2, Cybc1, Cilp, Myl4, Slc6a7, Gnal, Rabggtb, Esyt1, Sox4, Armh4, Trim46, Baz1a, Tbca, Cenps,
Npnt, Phlda1, Agmat, ZNF408, Fbln2, Ccdc80, Tgif1, Shkbp1, Fam171b, Nfkb2, Tbcb, Lox, Slc39a6, Arid5b, Sirpa, Phc2, Rnaseh2b, Bloc1s2, Pros1, Atp8b1, Ripk3, Homer3, Tmem127, Dctn5, Carhsp1,
Cd151, Ciao2b, Tceal9, Slc43a2, Ncf2, Hbegf, Pde8a, Mymx, Slc6a19, Tceal8, Exoc3l4, Pfdn2, Bex2, Fam221b, Snapc1, Relb, Rin1, Bag3, Thoc6, Zfp326, Trib1, Plxdc2, Nmt2, Limd2, Bloc1s6,
Celf4, Xcr1, Uchl1, Taf13, Uck2, Arpc2, Cyb5r3, Arid5a, Sox9, Taok3, Mvd, Avpi1, Vcf1, Acot9, Eef1a1, Rhoc, Lrrcc1, Stn1, Raph1, Grhl2, Slc25a45, Ghdc, Atp6ap2, S1pr2, Vamp2,
Fcrla, Dlgap4, Cdk4, Ankrd54, Rab11a, Sgcd, St8sia2, Slc49a3, Jkamp, Atf6b, Spp1, Rps25, Fosl1, Psmd5, Ostf1, Ntaq1, Sbds, Prelid1, Fdx2, Tnip2, Ube2z, Slc41a2, Anpep, Tram1, Zmat1,
Sbk2, Gadd45a, Adgrg4, Sulf1, Rab44, Casp6, Dnajc1, E2f5, Tomm7, Nifk, Fgf21, Col19a1, Iqck, Psma4, Ncs1, Hspb7, Tnfrsf1a, Mfap5, Efhd2, Ywhaz, Rpl39, Tor3a, H1f8, Krcc1, Arf6,
Ezr, Slc26a1, Anxa7, Lgals1, Dclk1, Mettl21a, Micu1, Poglut1, Fam219b, Actr1a, Sike1, Zc3h13, Tuba1b, Ccn1, Il4ra, Plp2, Rdh5, Kctd11, Tmem19, Tmem119, Npdc1, Zfp593, Ubxn4, Hoxb1, Mrpl33,
Atp1b1, Arhgef40, Gtpbp4, Wnt5b, Id2, Sdcbp, Frrs1, Adamtsl5, Sbno2, Cd44, Nucb1, Hypk, Plekhh2, Aggf1, Xpnpep1, Mtdh, Shc1, Lix1l, Sting1, Abcg2, Olfml3, Myog, Sh3d19, Ivl, Kcnn3,
Myh3, Esd, Ndnf, Lsm10, Nkx3-1, Zfp697, Bak1, Erln, Msln, Nfkbie, Mapk4, Sox11, Flrt2, Tnnt2, Dusp29, Zfp36l2, Tsc22d4, Fhl2, Cib1, Tspan5, Prkrip1, Gria3, Anp32b, Lrrc2, Kcnj10,
Smarcb1, Hspb8, Adprh, Resf1, Pycr2, Scpep1, Nfatc2, Yrdc, P2rx4, Fst, Tm7sf3, Prrx2, Spry2, Ugcg, Ift81, Tifa, TP63, Atxn10, Mgp, Riok1, Ier3, Plod2, Perp, Tnfrsf1b, Fnbp1,
Dnal4, Atosb, Nipbl, Aif1l, Stat5a, Tns3, Drgx, Imp4, Clic1, Popdc3, Tac4, Utp18, Ramp3, Snrpe, Plekho1, Utp14a, Smpx, Tiprl, Zc2hc1a, Smndc1, Ly6d, Pld3, Lgals8, Fcf1, Eid1,
Ikbip, Actn2, Gdpd2, Champ1, Eif3d, Ccar1, Sf3a3, Ccl22, Qtgal, Pbx2, Arid4b, Opn1sw, Sumf1, Casp3, Cacng4, Tm9sf2, Slc1a4, Nt5c2, Lpar1, Ccdc88a, Hmga1, Chid1, Kctd12, Fez1, Cand1,
Tulp3, Slc10a3, Lmna, Rnase4, Col23a1, Thbs1, Des, Ttc9, Poldip3, Cd82, Tubb6, Lims1, Junb, Slc38a10, Irak2, Actr1b, Ctsz, Egln3, Wdr38, Il13ra1, Septin5, Iqgap1, Chrnd, Abhd2, Aopep,
Tmem53, P4ha3, Thbs4, S100a4, Ttll12, Tmem59, Fbln1, Txndc9, Tec, Gpr153, Tslp, Prune2, Mrps18c, Adgra2, Colq, Ankrd2, Ciita, Chmp5, Nudt21, Pglyrp1, Eif4a3, Rrbp1, Smtnl1, Ppp2ca, Eda2r,
Slitrk2, Pon2, Emp3, Pid1, Dmtf1, Arhgef2, Srpx, Pgm5, Gabarap, Htatip2, Dusp2, Rnf115, Elk4, Meox1, Gss, Pkig, Ddit3, Fhl1, Plekha2, Lrp1, Pum3, Iffo1, Slc16a2, Klrk1, Thoc2,
Ift25, Tbx10, Itgb1, Smap1, Kdelr3, E2f8, Timp1, Reep2, Cd2bp2, OR11L1, Ap1s2, Tnni1, Nras, Zc3h15, Eya2, Chd9, Smc4, Krt80, Fkbp7, S100a3, Ing3, Lyset, Mdfi, Tomm20, Anxa4,
Krt18, Dnase2a, Fubp1, Egr1, Bcl3, Fam171a1, Lima1, Ift43, Cers5, Nxn, Dppa5a, Il20rb, Ndufaf2, Ssu72, Plk2, Lgals3, Hsf2bp, Fxyd6, Greb1, Micu2, Svep1, Rnd3, Itih2, Csrp3, Fus,
Gtf2a2, Frem2, APOBEC3H, Hsp90ab1, Renbp, Ncbp1, Eno2, Col8a1, Lrrn1, Tmem176a, Cst6, Ankrd10, Tm9sf1, Wdr90, Opn1mw, Lmod2, Lamtor1, Zrsr2, Itga7, Rbm27, Cstb, Arap1, Tmco4, Mycbp2, Cited2,
Pdgfrl, Hax1, Ralb, Rpl3, Egr3, Zbtb8os, Ptprq, Ampd3, Leprot, Slc35f5, Set, Chrng, Htra2, Tlr4, Rexo2, Fndc10, Utp11, Ehd4, Nap1l1, Med11, Smim3, Bgn, Csrp2, Epha3, Rrad,
Lmcd1, Ldlrad3, Degs1, Slc8b1, Thyn1, Rassf5, Gnpda1, Nes, Chrnb1, Qsox1, Ptpn2, Psmd8, Jaml, Dync1i2, Slc37a2, Cd302, Leprotl1, Cd81, Klhl41, Tceal1, Mea1, Otud1, Serping1, Anapc15, Sh3bgrl3,
Rgcc, Snx7, Sln, Hhipl1, Cpne2, Ssbp1, Zdhhc18, Clptm1l, Tsn, Pbdc1, Fbxo4, Lamc2, Thg1l, Dntt, Wdr13, Ednra, Map1b, Slc4a3, Fut7, Trim29, Kif5b, Ccne1, Zfp346, Bcl11b, Ubash3b,
Sh3bp2, Magohb, Slamf9, Slc44a1, Prpf31, Snx1, Atp6v1a, Ccdc89, Glg1, Nckap1, Endod1, Hexa, Atp6v1h, Thbs3, Nhsl3, Cryab, Osbpl3, Dnaja4, Bcl10, Cd47, Nsmf, Tmem229b, Zmat2, Ifi35, Mrc2,
Ift122, Bbs5, Gltp, Vma21, Mllt11, Paqr7, Ssb, Vps29, Capns1, Fam3c, Cdc42, Rab13, Lbh, Gtf2f1, Enah, Ccdc59, Serinc4, Fam131c, Afap1l2, Prss12, Runx1, Bcam, Dbn1, Cdh3, Btbd9,
Emp2, Stmp1, Mefv, Rnh1, RNASET2, Slc2a6, Nsrp1, Postn, Cxcl16, Cfap45, Nr2c2ap, Sf3b4, Ube2i, Cbr3, Rhoa, Swi5, Adprhl1, Sohlh2, Clcf1, Hes1, Ccn2, Tsga13, Tfe3, Mcm4, Cfap119,
Abi2, Sertad1, Hnrnpu, Tgfb1, Klhdc4, Myoz2, Pdzd11, Tfpi2, Smim14, Lsm7, Btg1, Cx3cr1, Vim, Cthrc1, Serpine1, Ykt6, Klf5, Txndc17, Nt5c, HLA-DQA1, Or6s1, Cx3cl1, Runx2, Gdf6, Cmas,
Ephb2, Pomp, Dbnl, Galnt17, Slco2a1, Otulin, F2rl1, Cox19, Zfp703, Niban2, Sap30, Ube2g2, Ptgs2, Pcdh7, Tceal7, Mab21l3, Tubb2a, Anxa2, Dio3, Terb1, Camta1, Id4, Fyn, Ddhd1, Srxn1,
Nucb2, Slc7a6os, Tspo, Golga7, Fam234a, Mfap4, Coq8b, Ik, Tmbim1, Chrna1, Mtx2, Hnrnpk, Fjx1, Atp2a2, Hip1r, Arpp21, Gar1, Dusp5, Ppig, Cnksr1, Chchd4, Srm, Zfp36l1, Copg2, Arpc3,
Ppib, Tead4, Brk1, Hk1, Spsb2, Wasf2, Nemf, Cttn, Ahnak2, Rpl21, Astl, Tsc22d1, Slc66a2, Syt11, Lrrn2, Dio2, Kif5c, Serpina9, Gtf2h5, Fam162a, Blmh, Plpp1, Derl2, Mydgf, Cdkn1a,
Ckap4, Atp5if1, Ier5, Maml2, Trp73, Plek, Ilk, Vash2, Slc35a5, Aspn, Kcnj2, Abracl, Slc2a1, Psip1, Zdhhc20, Fbxl13, Agrp, Trappc4, Drg1, Ccdc136, Polr2h, Psd, Crlf2, F2r, Elp5,
Sec11a, Pin4, Tmem176b, Cmtm7, Begain, Sergef, Rbms1, Gdf5, C5ar1, Lypla2, Cd63, Maged2, Tekt5, Rnd2, Cyb561d2, Glb1, Dazap2, Ankrd1, Txn1, Faap20, Vangl1, Cd9, Itpkc, Smim33, Nudcd2,
Arpp19, Ddb1, Dusp18, Uap1l1, Cd72, Srrm4, Evi2a, Map1a, H3-3B, Klhl40, Vac14, Pdlim2, Def6, S100a13, Scg3, Slc10a1, Sf3b6, Mvp, Tlr1, Hspa2, Gria1, Crabp2, Hmgn1, Rcan1, Eif4a1,
Hspb1, Mef2c, Psmd10, Myom3, Psmb1, Tmem202, Crip2, Midn, Cct3, Plekha4, Rab15, Chmp3, Polr2g, Socs3, Klhdc8a, Tmem62, Dact1, Rras, Erbb2, Hprt1, Myc, Fat1, Timm10, Alg5, Mmp16,
Ctsk, Nlrc3, Bicc1, Exoc3l, Stom, Gpsm3, Arhgdig, Apbb1, Cd276, Stard3nl, Mt3, Pcdh19, Eny2, Cygb, Ablim1, Ppt1

Study: GSE120336
